Organism: Homo sapiens
Source: Enrichr library HDSigDB Human 2021
Set type: gene signatures collected for Huntington's disease research
Resource: https://www.hdinhd.org/

Genes (320):
ABHD15, ACSF3, ADAMTSL5, ADGRG5, AHI1, AIRE, ALKBH6, ANKRD37, ANLN, AP2A1, APLP2, AQP11, ARGLU1, ARHGEF16, ARX, ASB15, ATAD2, ATP1B3, ATXN7, AUH, AZI2, B4GALT2, B4GALT6, BASP1, BCL6,
BCOR, CA13, CACNA1C, CASP1, CCL17, CCN1, CCNA2, CCND2, CDC27, CEBPD, CEBPE, CEP83, CEP97, CFAP65, CHIC2, CHRAC1, CHRFAM7A, CHRNA7, CINP, CIRBP, CISD1, CLCN4, CLTA, CMTM5, COQ10A,
CRBN, CREM, CRIPT, CYLD, CYP1A1, DACT1, DCLRE1B, DLL1, DNAJB5, DNAJB7, DOK2, DSN1, DUSP13B, EAF2, EGLN1, EGR3, EHD1, EIF4A2, ELL2, EPHB4, ERCC5, ESYT1, ETV5, EYA1, FAM13A,
FHDC1, FLYWCH2, FOXE3, FPR1, FRMD5, FSCN2, FSD2, FTH1, FTL, GAB1, GCLC, GCLM, GFPT1, GGPS1, GJD4, GLIPR2, GLS, GLS2, GNG7, GOLM2, GPR39, GPRIN2, H2BC5, HCN2, HDGF,
HECA, HECTD2, HELLS, HERC2, HHEX, HIVEP1, HNRNPDL, HSF4, HTRA2, HTT, ID3, IFFO2, IFT140, IGFLR1, IL38, IL4, INMT, INSL3, IRF2BPL, IRS1, ITGB2, JAK2, KCNC2, KCNH1, KCNK7,
KCNN3, KDM4C, KLHDC9, KLK1, KLK6, KRT222, KRTAP5-10, KRTAP5-2, KRTAP5-7, LACTB2, LGALS4, LMAN2, LMX1A, LNPK, LPAR6, MAGEE1, MAP1LC3B, MAP1LC3B2, MAP3K2, MBD5, MBOAT1, MCF2L, MED21, MFSD6, MINDY4,
MLLT3, MLPH, MMP25, MN1, MOV10L1, MRPL24, MRPL40, MST1, MST1L, MST1R, MYO5A, MYO5C, MYPN, NAALADL1, NAIP, NAP1L2, NAP1L3, NCDN, NELFCD, NEURL1, NFATC1, NFE2L2, NHLRC3, NIBAN1, NLRP3,
NPTX1, NR2C2, NUMBL, NXPH4, OBP2A, OBP2B, OCLN, OGFRL1, OGG1, PANK1, PAPOLG, PAPPA, PCGF5, PCYT1B, PDCD1, PDE4D, PDE6D, PEX19, PHOSPHO2, PIP4K2A, PIP4P2, PIR, PKD2L2, PLCH2, PLXNB2,
POU2AF1, PPP3R1, PPP4R2, PREB, PRKAG3, PRNP, PRR22, PRRT2, PSEN2, PURB, PXMP2, RAB6A, RAB6C, RAB6D, RBM5, RCSD1, RING1, RIPK2, RIPOR3, RNF152, RNFT1, RPGR, RPLP1, RPS6KA4, RPS6KA6,
RPS6KL1, RTN4, RTP1, RUMY1, RUMY2, RUMY3, RUMY4, SASH1, SAYSD1, SDCBP, SEC62, SECISBP2L, SERPINB8, SGCA, SGPP1, SGTB, SH3BGRL2, SHISA2, SIMC1, SIRAL2, SLC17A5, SLC25A26, SLC25A27, SLC25A34, SLC31A1,
SLC66A2, SLC7A11, SLFN11, SLFN13, SMAD2, SMARCE1, SMC2, SMIM14, SNAPC2, SNAPC3, SNN, SNTN, SNX17, SPOUT1, SQSTM1, SREK1IP1, SRF, SSX1, SSX2, SSX2B, SSX3, SSX4, SSX4B, SSX5, SSX6P,
SSX7, SSX8P, SSX9P, SYNJ2, SYT12, TAPBP, TBC1D15, TCTA, TGM2, THAP11, TMBIM1, TMPRSS5, TMT1B, TNNT2, TP53I13, TP73, TRAPPC3L, TRAPPC8, TRIM16, TRIM16L, TRIOBP, TRMT10A, TRMT61A, TRPV1, TSC22D3,
TSHZ1, TSPAN32, TTLL10, TTLL9, TUBG1, TWIST2, UBA6, UBE2Z, UEVLD, ULK2, UQCRB, VEPH1, VNN1, VRK2, WASHC2A, WASHC2C, WDR1, XRN1, ZDHHC14, ZNF800

Set: Genes Changed In HD Neurons Treated With ZFP-A Vs Control GSE127821
Study: GSE127821
